# RIPK3 knockdown 96h HA1E

Organism: Homo sapiens
Source: Enrichr library L1000 Kinase and GPCR Perturbations
Set type: genes differentially expressed after knockdown, knockout, mutation or overexpression of the named gene
Resource: https://clue.io/

Up-regulated or higher (300):
A4GALT ACOT11 ACRV1 ADGB ADPGK ADPRH ADRB1 ADTRP AKIP1 ALX4 ANGPT2 ANKRD40CL AOC4P AP3S2 ARHGAP25 ARHGEF12 ARHGEF4 ARIH1 ARL15 ARMC9 ASB4 ATM ATP8B3 ATXN3L AVPR1A
BBS9 BCAS1 BCAT2 BCL2L13 BNIP1 BPESC1 BRINP1 C22orf31 C2orf72 CACNA1G CADM3 CASP4 CATR1 CCDC81 CCL16 CCT8L2 CCZ1 CDKL1 CDX1 CEACAM8 CERNA1 CFAP43 CFAP46 CLCA3P CLDN14
CLOCK CMKLR1 CNOT4 CNTN2 CRACDL CRHR2 CRLF2 CSH2 CTAGE1 CXXC4 CYP2A13 CYP2C8 DEF8 DGCR6L DIAPH2-AS1 DKK2 DLGAP1 DMC1 DNAJC28 DNASE2 DYRK1A DYRK2 EFHC2 EFR3A ELAC2
ELOVL2 EPB41L4A ETV2 EXOC2 EZH2 FAH FAM135A FAM149B1 FAM224A FAM50B FAS FLJ11710 FLOT1 FN3KRP FOXK2 FRMD8 FSHB FXYD3 GABPB1 GAGE1 GAN GAS8-AS1 GATB GHRHR GNG12
GNG13 GNRHR GPBP1L1 GPR157 GPR173 GPR25 GPR32 GRIK4 GRM1 GRTP1 GTPBP10 GUCA1B H4C7 HCG9 HOXA4 HOXD13 HR44 HRH4 HYDIN ICAM3 IFNA16 IFNA7 IFT20 IL5RA IL9R
ITGB1 JAK3 KCNA10 KCNK7 KIAA1654 KIF17 KIF25-AS1 KIR3DL1 KLHL18 KLK14 KMT2D KRTAP4-7 LATS1 LCOR LEP LINC00472 LINC00574 LINC01587 LLPH LMNA LOC100093698 LOC100130741 LOC100131298 LOC100131532 LOC220077
LOC257152 LOC728855 LPCAT3 LY6G5C MAGEB4 MAP2 MC3R MED20 MGAT5 MGC13053 MIP MIR622 MLLT1 MLLT10 MOB1A MORC1 MPIG6B MPL MRPL2 MRPL41 MRPS18A MUSK MYEF2 MYO3A MYO7B
NDST3 NDUFB8 NEUROG1 NKX2-5 NOP14-AS1 NRG2 ODR4 OPRL1 OR10H2 OR2B2 OR2F2 OSBPL2 OVOL2 PACRG PAGE4 PAPOLG PAPPA2 PARPBP PAX4 PCDH11Y PCDHB17P PCDHGA11 PDK2 PDX1 PGLYRP1
PHF8 PITPNM3 PKD1L1-AS1 POU2F3 POU3F4 PPIEL PPP1R2C PPP2R1B PPP4R4 PPWD1 PRAMEF10 PRB4 PRDM11 PRO2012 PRY PTGES PVT1 RAB32 RAB3GAP1 RAD21L1 RALB RASGRF1 RBFA RECQL5 RNF17
RNF19A ROBO4 RPGRIP1L RPS6KA5 RS1 S1PR2 SAMD14 SCGB1D1 SCN10A SCN1A SCRT1 SIGLEC6 SIK2 SLC1A6 SLC35F5 SLC39A9 SLC4A10 SLC5A4 SLC68A1 SNAPC5 SNTA1 SOX1 SP2 SPAM1 SPATA31F2P
SPICE1 SPIDR SQOR SRP14 ST20 STRN SUV39H2 TAAR2 TACR1 TCF20 TDG TEX13B TEX15 TF THAP9 TIAM2 TMEM143 TMEM238L TMEM53 TNFRSF4 TNP2 TOE1 TONSL TOP3A TRAPPC13
TRBC2 TREH TRIM10 TRIM48 TRMT11 TRPM1 TSHB TTI2 TTTY2 TULP2 USH2A VHL VPS41 WSCD2 XYLB ZNF221 ZNF225 ZNF234 ZNF292 ZNF343 ZNF407 ZNF440 ZNF460 ZNF682 ZNF695

Down-regulated or lower (300):
CABP5, OSBP2, GP1BB, ATOSB, CLCNKB, TFB1M, SGCA, HR, TNFSF11, CYP4A11, OR52A1, SMAD9, MARS1, C1orf21, RAB1B, LARS1, NDUFA9, KCNA3, NR1H3, SET, TGFBI, GNAO1, AFTPH, FMO1, CCNI,
SMAD6, HAX1, PSMD2, HMCES, CILK1, ZSCAN12, FXR2, PNN, XRCC6, LRIT1, SGPL1, ACOT9, TGOLN2, FUS, OR12D3, MVB12B, WNT8B, MCM9, MBNL1, FBXL6, PVR, LAD1, EDNRB, MAP3K12, TIMP1,
POU6F1, UMOD, ERO1A, TUFM, FAM110D, AMPD3, PPIB, CACNB1, POLR3F, FUT6, UBB, PRRC2A, EXD3, QTRT2, RAB3D, IL33, EGLN1, HNF1A, LARP4, RNF121, MYL4, SLC15A1, CHSY1, PDE4A, BEAN1,
NOD2, MTSS2, TM6SF1, SUCO, CHRND, LENEP, HIGD1A, RINT1, HAND1, PTGDR, TNK2, DNM2, C1orf105, IFNA17, IL5, YKT6, DNAAF5, NADK, TBL1XR1, KRT38, SFRP5, TRAFD1, P2RX3, MBOAT7, CCNF,
SF3B3, DUS1L, HOXB9, F12, LINC03124, MLEC, ECE1, NRP1, KPNB1, SYNCRIP, BTBD7, EPHA5, NRIP2, COTL1, B3GNT4, GLT8D1, ETNK2, TAS2R7, COX16, KIF1C, NAA80, MBP, DGKZ, PRAMEF11, TBC1D2,
MAPRE3, GNAI2, GLA, ZNF362, SEC23IP, CHML, SMO, BZW1, CDK5R1, RBL1, SCNN1G, MUTYH, BRF1, ADRA1D, SEC61A2, ZSWIM8, SLC14A2, RCOR1, COL5A2, CRTAM, SOCS6, CENPT, LAMC2, BCORL1, TDRD3,
SLC45A2, DDX56, CRHBP, ZNF142, NPTXR, SUZ12, AMIGO2, PRR3, AOC3, DOLK, GLG1, BIN3-IT1, DUSP8, PDHB, NRF1, NRBF2, BMS1, CISD1, ACADVL, TBCCD1, IDH3B, YY2, NOP2, PSMB10, SLCO1B3,
COL13A1, SEC62, TMEM39B, KLHL25, SLC39A14, ARSD, NT5DC3, RDX, NF2, ANXA2P2, THSD7A, VAMP3, RRN3P1, NFIL3, CHRD, BCAP31, CD247, KRR1, ACIN1, RBM4, APBB3, TOR4A, CTNNA3, PEX3, PAFAH1B1,
ZBED5, DNMBP, CSTF2T, ICOSLG, PDE6G, LOC155060, AMELY, TCP10L3, DUSP3, PRODH2, GLYAT, PIN1, AP2B1, ATP6V0A2, PLSCR3, TSPAN32, MRPS34, SSR2, GBX2, TMEM63A, GOLGA3, RRP15, PIGO, SMPD1, NUCKS1,
CDC20, SLC67A1, KHSRP, AOAH, DPYSL2, CCND3, CPA4, ELF5, DNAJB12, MISP, GRAP2, GRB10, OR12D2, CYFIP1, WEE1, FBXO9, PRDX2, CEMIP2, SDHC, KHDRBS1, ZNF672, AKAP12, PARP1, VIPR2, C16orf95,
CTDNEP1, CUBN, KCNH6, LCK, DNAJC11, ZMAT3, FUT4, LMX1B, APBB1IP, SLC9D1, SAP30, BORCS8, SCAND2P, ACOXL, BCLAF1, RIPK2, SLC23A2, POLR2I, WNT10B, CUEDC2, PGM1, UNC13B, MAN1A2, PCDHA9, MXI1,
TMEM59L, TIA1, NOCT, SEPTIN6, PMEPA1, OR7C2, PDZRN3, CORO7, DALRD3, WDR7, TMEM127, DAG1, CNPY2, ARHGDIB, HDDC2, GYS1, UBA3, SULT1E1, CPS1-IT1, ANAPC13, SMOX, PLEKHA8P1, TMSB15A, KLK15, SUPT20H
